Organism: Homo sapiens
Source: Enrichr library Diabetes Perturbations GEO 2022
Set type: genes differentially expressed in disease samples or models against controls
Resource: https://appyters.maayanlab.cloud/#/Gene_Expression_T2D_Signatures

Up-regulated or higher (180):
PRKCG, SLC14A2, GPR55, THSD7B, FCRL6, C7, SULT2B1, HOXB8, TREM2, FAM163B, DOK3, ANGPTL6, ITGBL1, JUNB, NXPE4, CEND1, KCNH3, GP1BA, NAT14, ALOXE3, WFDC2, SLIT1, GLRA1, SIGLEC1, SACK1A,
GNAT1, PRM3, SPATA17, FOXR1, SRY, EXOC3L4, PLXNB3, MFAP2, GSTO2, GSDMD, GPR20, CD79B, RSPH14, BCL2L14, DSCC1, SEMA6B, KRT77, TRIM63, METRN, TBX6, CENPM, PPBP, DAZL, SLC16A3, PCDHAC1,
LPXN, CXCL13, RGS8, RSPO1, SLC16A8, NTHL1, LY86, IL4I1, F2RL3, SCARF1, TRIM17, CSN3, ZBTB32, AVIL, MTFR2, ACRV1, TAC4, SLC27A3, ACER1, DDX3Y, OAS2, L1TD1, SLC45A1, CDCA7L, SP7,
PTCHD4, ALDH1A3, PLA2G3, NPAS4, STPG3, FOS, MYH7B, LTA, CFAP73, IGSF23, SLC33A2, GPR135, WFDC1, ARC, RHOV, ASPNAT, GLIS1, NLRP5, KIF7, GTSE1, GCNT7, PIGF, PCDHB1, LTB, LIN7B,
RBP3, ASIC3, MFSD6L, B3GNT4, TSSK3, DRAXIN, MAP3K7CL, BATF2, ADAMTSL2, SPATA33, LRRC38, RIIAD1, IL2RG, WFDC13, ADGRG3, FANCD2, LYNX1, CD83, BMP8B, PCDHGA7, TMEM150B, CXCL3, STK32B, PCDHB2, TIGIT,
EBF4, MYL2, FOSB, HRC, JAKMIP2, CEACAM3, TBXA2R, TSHR, COX11, KLHL41, KRT80, TRIM43B, GSDMA, CEACAM18, ESX1, S100A4, NEFL, IQSEC3, CCL4, IMPG1, MC5R, LST1, HS3ST6, GBX1, GRIN2C,
EGR1, BEGAIN, MBOAT4, ADGRA1, GPR142, NUDT15, ADAMTS8, FBXO17, GPSM3, FUT2, TLR1, C1QTNF1, RTN4R, TIPE2, SLC2A6, KCNK12, ASPHD2, FERMT3, MYO1F, GABRP, MEX3B, POU2AF1, RGS20, SFTA2, TPTE,
MSLN, QRFP, CD79A, UNCX, XPNPEP2

Down-regulated or lower (146):
CAT, BBOX1, GFI1, PGLYRP2, RIDA, BAAT, KLKB1, SDR9C7, SLC10A5, AQP9, ANGPTL3, ACSM1, F13B, HGD, GJB2, ZBTB16, PPARA, VTN, SLC27A5, DPF1, GLT8D2, HRG, PIPOX, INHBE, NRN1,
CNTD1, FBP1, ALDH1A1, FABP1, BHMT, ALDOB, HMGCS2, CNTN4, ITIH2, AK4, HAMP, GPX2, LRRIQ1, PZP, TMT1B, TFR2, ALB, CLDN1, PROZ, ADH4, APOA5, DPYS, CIDEB, HSD17B2, OTC,
LCAT, C3, LYVE1, APOC1, ALDH1L1, DGAT2, F2, FGG, TTPA, MBL2, SLC38A3, APOH, RGN, REG3A, SLC27A2, SLC10A1, FN1, F12, SERPINF2, AHSG, FGB, APOB, SERPINA12, SLC22A1, QPRT,
APOA2, SERPINA6, PLA2G4B, CYP2E1, SLC25A47, ASS1, LIPC, UMOD, IGF1, HPX, SERPINA11, HP, UPP2, RASGEF1B, FAM25C, C4B, F5, ITIH3, HPD, PCK1, KNG1, CFB, ORM1, AFM, APOC3,
C9, CYP1A2, CTSW, MGST1, CPB2, ABCB11, SEC14L2, GSTA3, GSTA4, NLRP6, INMT, ABCG8, DPYD, FAM13A, ABCC2, ACSM3, ADH7, CFI, REG3G, NDRG2, AADAC, C8A, NR1I2, NANP, FGA,
LRG1, EGLN3, ASGR2, UGT3A2, GLS2, TFPI2, CPS1, SMOC2, GYS2, PLG, FOXQ1, ACOT12, UROC1, ITIH4, HAO1, GJB1, FTCD, RGS2, MMP2, APOA1, APOA4

Gene list: GSE87354 Rpl13a-snoless Mm Islet
Study: GSE87354
